Gene set: SLC5A6
Species: Homo sapiens
Database: Harmonizome dataset LINCS L1000 CMAP CRISPR Knockout Consensus Signatures
Description: solute carrier family 5 (sodium/multivitamin and iodide cotransporter), member 6.  (NCBI Entrez Gene Database, 8884)
Link: https://ncbi.nlm.nih.gov/gene/8884
Set type: gene perturbation
Association: gene-gene associations by differential expression of gene A following perturbation of gene B
Measurement: gene expression by L1000 assay

Increased expression (249):
RPS4Y1, MAGEA3, PCP4, DLK1, SSBP2, AQP3, MAGEA12, CHEK2, GNAS, IL13RA2, FHL1, EIF1AY, SKIC8, TFPI, KDM5D, SPARC, FGFR3, UCHL1, CLCA1, FGFR1, CXCL14, BMP2, GGH, CDH2, QPCT,
EXT1, RHOBTB3, EDNRB, PDGFD, DPYSL3, FBXO21, RGS5, TMEM47, ADGRG6, FZD5, GSTT1, PLN, GRB14, NSG1, CFH, DES, DDX3Y, SUCLG2, KCNN2, MAD2L1, POLE2, SELENOP, TMEM70, SUB1, BCHE,
HOMER1, ID4, AKR1C3, PLCB1, KRT20, HOPX, DMD, F2RL1, VCAM1, KRAS, LYPD1, PRR7, FZD6, ACTC1, LAMC1, CCNB1, TENT5A, PITX2, IMPA2, PRUNE2, FRZB, SFTPB, ADAMDEC1, LACTB2, AKAP8,
MT1F, UGT2B17, GCH1, PCSK1, DEFA5, RBM47, TSPYL5, FLT3, MLF1, SPART, ASCL1, ERLIN2, HGF, ZG16, H2AZ1, ITGAE, FOXG1, DMBT1, DKK3, ZFPM2, PSMD10, FOXF1, C7, AMD1, AIMP1,
COCH, BMP6, TMEM14B, IDO1, ITGA8, SYNGR3, CPE, PRPF4, NID1, SMC2, BANF1, CEACAM5, TPM2, IGF1R, DEPTOR, SMAD6, TNNT1, RRS1, FZD10, LRRC17, ARMCX2, RAD54B, GSTM3, CAPZA2, DNASE1L3,
ACTA1, DOK5, ADGRA3, PDE10A, PRKD3, EIF2S3, NDN, PLPP3, AKR1B10, ACP5, CHKB, MAGEH1, TCEAL1, BNC2, MYOT, BIRC5, TLCD3A, ELOVL4, OIP5, IL6R, IARS2, FBL, TBX3, LGR4, MRPS28,
ACKR3, TBX2, DACH1, COL4A3, HDDC2, SFTPA2, FABP7, U2AF1, ADGRL2, RNPS1, TXNDC9, TSPAN13, ANGPT1, FEZ1, PTGER2, GPC4, DZIP1, ALDH1A1, MNAT1, FXYD1, CD302, PPP2R2B, PKIA, ANKRD28, UQCRFS1,
SSX1, TARDBP, ERGIC3, PLA2G2A, FXYD6, TRIP13, ISOC2, CPVL, USP9Y, SCAND1, TCF21, NR3C1, MFHAS1, SRSF3, NXT2, CST3, C1QBP, SLIT2, UGT2B28, RAD23A, RELN, TNNC1, FLRT3, AKAP7, C11orf71,
ITM2C, UBA2, PRMT1, SLC25A46, FRY, RAN, SNHG14, TENM1, NREP, HPGD, LTBP4, ASF1A, CXCR4, PSMA4, IGF2BP3, AGA, H2AX, MB, ADGRG2, LMNB1, ANP32A, MARCKSL1, CADM1, PDZRN3, ENO3,
LIMCH1, TUBB2A, PDGFRL, NHS, NT5DC2, SPINK2, ANXA6, CNR1, SST, GNA14, ZNF587, RANBP1, TCTA, EGLN1, THAP11, CYC1, TYRP1, CTSE, POLE3, ING3, UNC45A, NDNF, TAF15, USP7

Decreased expression (249):
SLC5A6, AREG, VTCN1, S100A9, GABRP, S100A8, LCN2, LTF, CX3CR1, KRT23, ACSL1, NVL, F3, SLPI, SERPINB2, SCGB2A2, MX1, BASP1, CRABP2, DEGS1, SCGB1D2, TP53I3, MRPS16, DNAJC6, SAMSN1,
SERPINA1, RHOB, PI3, SCD, VAMP8, SFRP4, ALB, DEFB1, DDAH1, INHBA, ALDH1A3, CAMK2N1, SOX9, TSC22D1, CLDN8, NAGK, DKK1, XIC, CST7, PDCD4, INHBB, ANXA3, POLR2D, VAV3, PLXNB2,
ZBTB18, SH3YL1, PPL, HLA-DQA1, CEACAM1, KLK7, EFNA1, ORM1, SERPINA5, ARHGAP29, ARHGEF18, ZSWIM8, KRT7, CLDN4, PREB, MUC1, EMP1, MYO1B, KLK5, BLNK, MYOF, PSTPIP2, RUNX1, PDZK1IP1, ALOX5AP,
DHCR24, BHLHE41, ZDHHC6, PROM1, TPD52L2, CHI3L1, ARHGDIB, APOD, PLAAT4, PTGES, KRT17, KLK10, MNDA, CFB, COBL, RB1, LCP1, SEC24C, FPR1, TNFRSF12A, NCF2, KRT14, ISG15, BBOX1, TUT7,
GPRC5A, KRT81, KRT15, IFIT3, ADIRF, SHC1, PRG2, ANO1, EREG, ARID4A, STOM, ACSL5, YPEL5, AZGP1, DHCR7, SDC4, IFIT1, OGA, C5AR1, GPX4, FTH1, TXLNA, PXDN, PRSS8, SPR,
AHSG, EVI2A, KLK6, TMC5, ASXL2, NKG7, ANGPTL4, PDGFA, CYP51A1, CES1, ABHD6, FCGR3B, IGLL1, ITGAM, RRAGA, TTC9, EFHD1, GRAMD2B, KRT19, SERTAD2, MCOLN1, SERPINB1, RARRES1, DHRS3, IL1RN,
BPI, MMP7, MMD, BCL2A1, GBA1LP, DEPP1, PLAAT3, DLG5, OPHN1, CNIH4, PILRB, SERPINA3, C3AR1, PLIN2, ASAP2, BCL2L1, SCUBE2, CNPY3, TLR1, S100A7, GLUL, SMURF2, TNFRSF10B, RGCC, RASSF2,
DEFA4, MICAL2, TACSTD2, SDC1, ABLIM1, FADS3, RPL10, NPR3, ADIPOR2, SUSD6, RSAD2, CD55, PCSK6, CCNA2, CHKA, UBASH3A, TLK2, SERPINB6, SLC39A8, ZKSCAN1, PLAU, MAP4K4, STXBP2, EZR, S100A14,
G0S2, KLHL9, SCGB2A1, PLPP2, PSMD2, SORBS2, APOA2, CCP110, SYBU, TST, ARHGAP25, PYGL, CDK5RAP3, CYP1B1, ABCC10, CST1, CRISP3, OPN3, S100A11, TRIB3, APMAP, SCEL, SFRP1, NBAS, IGFBP3,
MYRF, SLC38A1, CHST15, RABEP2, NXF3, RBM34, TRIM29, CSRP2, BACE2, PRTN3, IFI44L, TMCC1, SLC20A1, NGRN, HP, VCL, AMH, HOMER2, CD14, RTN1, ADO, TNFSF10, CEBPB, CEL
